Organism: Homo sapiens
Source: Harmonizome dataset Tahoe Therapeutics Tahoe 100M Perturbation Atlas
Set type: drug perturbation
Association: gene-drug perturbation associations by differential expression of gene following drug perturbation
Measurement: gene expression by RNA-seq

Increased expression (100):
- IMMP2L (inner mitochondrial membrane peptidase subunit 2)
- GBE1 (1,4-alpha-glucan branching enzyme 1)
- CD44 (CD44 molecule (IN blood group))
- CXCL8 (C-X-C motif chemokine ligand 8)
- CLASP1 (cytoplasmic linker associated protein 1)
- HOOK2 (hook microtubule tethering protein 2)
- HNRNPU (heterogeneous nuclear ribonucleoprotein U)
- PLEKHA1 (pleckstrin homology domain containing A1)
- ANKRD11 (ankyrin repeat domain 11)
- PDE10A (phosphodiesterase 10A)
- MAP3K2 (mitogen-activated protein kinase kinase kinase 2)
- TANC2 (tetratricopeptide repeat, ankyrin repeat and coiled-coil containing 2)
- PGK1 (phosphoglycerate kinase 1)
- NKD1 (NKD inhibitor of Wnt signaling pathway 1)
- VCL (vinculin)
- CCDC88A (coiled-coil and HOOK domain protein 88A)
- BTAF1 (B-TFIID TATA-box binding protein associated factor 1)
- ERO1A (endoplasmic reticulum oxidoreductase 1 alpha)
- HIF1A (hypoxia inducible factor 1 subunit alpha)
- ATRX (ATRX chromatin remodeler)
- ZBTB20 (zinc finger and BTB domain containing 20)
- TRIO (trio Rho guanine nucleotide exchange factor)
- NDRG1 (N-myc downstream regulated 1)
- FAM13A (family with sequence similarity 13 member A)
- NLGN1 (neuroligin 1)
- EFNA5 (ephrin A5)
- SBF2 (SET binding factor 2)
- ZNF638 (zinc finger protein 638)
- HLA-B (major histocompatibility complex, class I, B)
- SLC5A3 (solute carrier family 5 member 3)
- PAG1 (phosphoprotein membrane anchor with glycosphingolipid microdomains 1)
- OGA (O-GlcNAcase)
- PDPK1 (3-phosphoinositide dependent protein kinase 1)
- BACE2 (beta-secretase 2)
- HELZ (helicase with zinc finger)
- CHD1 (chromodomain helicase DNA binding protein 1)
- PUM1 (pumilio RNA binding family member 1)
- FLNB (filamin B)
- GRB10 (growth factor receptor bound protein 10)
- ADAM9 (ADAM metallopeptidase domain 9)
- GARS1 (glycyl-tRNA synthetase 1)
- POFUT4 (protein O-fucosyltransferase 4)
- TPM4 (tropomyosin 4)
- SOD2 (superoxide dismutase 2)
- EGFR (epidermal growth factor receptor)
- MKLN1 (muskelin 1)
- CALD1 (caldesmon 1)
- MACF1 (microtubule actin crosslinking factor 1)
- CANX (calnexin)
- APP (amyloid beta precursor protein)
- COL6A3 (collagen type VI alpha 3 chain)
- KDM3A (lysine demethylase 3A)
- P4HA1 (prolyl 4-hydroxylase subunit alpha 1)
- PSD3 (pleckstrin and Sec7 domain containing 3)
- CCNL1 (cyclin L1)
- TENT5A (terminal nucleotidyltransferase 5A)
- UACA (uveal autoantigen with coiled-coil domains and ankyrin repeats)
- MAGI2 (membrane associated guanylate kinase, WW and PDZ domain containing 2)
- SEMA3C (semaphorin 3C)
- WDR43 (WD repeat domain 43)
- LPP (LIM domain containing preferred translocation partner in lipoma)
- ATXN1 (ataxin 1)
- HNRNPA2B1 (heterogeneous nuclear ribonucleoprotein A2/B1)
- TXNRD1 (thioredoxin reductase 1)
- LAMB3 (laminin subunit beta 3)
- OXR1 (oxidation resistance 1)
- IGF2BP2 (insulin like growth factor 2 mRNA binding protein 2)
- IER3 (immediate early response 3)
- TPR (translocated promoter region, nuclear basket protein)
- ADARB2 (adenosine deaminase RNA specific B2 (inactive))
- MYO10 (myosin X)
- MORF4L2 (mortality factor 4 like 2)
- NF1 (neurofibromin 1)
- PCBP2 (poly(rC) binding protein 2)
- STAG2 (STAG2 cohesin complex component)
- RNF213 (ring finger protein 213)
- PDLIM5 (PDZ and LIM domain 5)
- RPL7 (ribosomal protein L7)
- ZNF292 (zinc finger protein 292)
- SAMD4A (sterile alpha motif domain containing 4A)
- RAD51B (RAD51 paralog B)
- CAMK1D (calcium/calmodulin dependent protein kinase ID)
- BCAS3 (BCAS3 microtubule associated cell migration factor)
- DLG1 (discs large MAGUK scaffold protein 1)
- SRFBP1 (serum response factor binding protein 1)
- MYOF (myoferlin)
- BRD4 (bromodomain containing 4)
- SRSF11 (serine and arginine rich splicing factor 11)
- PRELID2 (PRELI domain containing 2)
- DST (dystonin)
- FMNL2 (formin like 2)
- EIF4A2 (eukaryotic translation initiation factor 4A2)
- ZMYND8 (zinc finger MYND-type containing 8)
- RBPJ (recombination signal binding protein for immunoglobulin kappa J region)
- AHNAK (AHNAK nucleoprotein)
- SEPTIN9 (septin 9)
- ZCCHC7 (zinc finger CCHC-type containing 7)
- HNRNPA1 (heterogeneous nuclear ribonucleoprotein A1)
- RREB1 (ras responsive element binding protein 1)
- SF3B2 (splicing factor 3b subunit 2)

Decreased expression (100):
GAPDH, FTL, FN1, PTK2, ANXA2, LMO7, KDM2A, TMSB10, PABPC1, IFIT2, YWHAZ, STAU1, RPLP1, YWHAB, MYO1E, TAOK3, SRPK2, LRBA, ERN1, DGKD, MBNL1, RNF19A, S100A10, TPT1, RPL35A,
KLF6, TRPC4AP, ABTB2, RPS19, CERS6, MDM2, TAX1BP1, LOC112694756, RICTOR, SLC38A1, VMP1, SVIL, ARF1, SETD5, EPS8, NEDD4L, KRT17, DSCAM, AFF1, B4GALT5, TEAD1, ARIH1, RPS8, MT2A, USP53,
SMCHD1, S100A6, AKAP9, SMAD3, EIF3E, MBD5, JUN, EZR, LRCH3, RNF149, TMSB4X, CBFA2T2, ANXA1, MAP4K4, RPL26, UBC, LRRFIP1, MGAT5, VIM, NPEPPS, CTNND1, ARID4B, FNDC3A, RPS27A, PKM,
FUS, RPS4X, ILRUN, UBR5, RBM39, ERC2, IFIT3, HIVEP3, RPS24, TRA2A, SMAD2, PPP6R3, NPTN, NKTR, HSP90AB1, CEACAM5, INTS6, RPL12, SYNE2, DNAJC3, IFIH1, PRKCA, ACSL3, MCL1, TXNIP

Gene list: Rifaximin_NCI-H2122
Rifaximin perturbation in NCI-H2122 cell line (Tahoe Therapeutics)
